Experiment: ELK1 KD HUMAN GSE34589 CREEDSID GENE 2863 UP
Species: Homo sapiens
Database: ChEA3 benchmark signatures
Content: genes that go up after a single transcription factor is knocked out, knocked down or overexpressed (GEO study)

Genes (273):
RPL18AP3, SLC19A2, RAB18, RPS3, LASP1, MRPL3, PPIB, PSMB3, NHP2, SNRPE, INTS8, XPOT, ACADM, GMNN, EBPL, NTS, PTTG1, GAGE5, AHCY, SERINC5, TOP1, RPS16, ATP5MG, MAN1A1, SNAPC5,
UBA52, EIF3K, AP3S1, RPL35A, EIF4A1, RPL14, MINPP1, RPS2, NRAS, NACA4P, ATP5MC1, RPL29, RPS26, GAGE12C, EPRS1, RPS25, PTMAP5, NME1-NME2, RPL22L1, LRBA, S100A11, TFRC, RPS28, GMFB, RPL22,
POM121C, RDX, UGDH, ATP6V1G1, CLDN12, RHPN2, PDHX, JPT1, GGCT, DSP, PAICS, DHCR24, RPL35, ECI2, C1QBP, CAMLG, TXN, TYW3, HADHB, MKNK2, ATP6V0E1, MT-CO3, RPL19, RPL7A, LYPLA1,
GNL3, NME1, EEF1G, EIF2S2, SRP19, TMEM14B, NDUFB4, FAU, ADM, RPLP2, EIF4EBP1, JTB, SNRPD2, DYNLL1, RPS17, RPS4Y1, IDH1, RPS19, COLEC12, PPA2, EEF1A1P9, GDE1, SLC25A5, GTF3C6, RPL36,
MANF, NBPF15, MT1HL1, FAM162A, PPA1, SLC25A3, POLR2G, SLC12A2, GAGE12E, EEF1B2, MRPL33, CYSTM1, STARD7, SNHG6, NPM1, YWHAG, ATOX1, MT1X, ATP6V1A, UGT2B15, MRPL17, MPHOSPH6, VPS25, KIF5B, MRFAP1,
RPSA, MT1G, SPCS1, NEAT1, GPC6, GPX4, NBPF10, PTMA, HLA-DMB, FTH1P5, VAMP7, RPL13AP6, MYNN, MSMO1, DDX21, CHMP2A, SYNGR2, MIR1244-3, AARS1, HNRNPA3, MT1H, MT1F, NDUFAB1, MYO6, GAPDH,
GOT2, HMGB2, IGF2R, DNAJC12, RPL36A, SLIRP, EMG1, ZNG1A, NUP93, UGT2B28, SNHG16, CHMP2B, CRNDE, TMEM167A, PSMC6, PRUNE2, PSMD8, GAGE12I, OSTC, CHCHD2, CHPT1, RPS11, PCLAF, TAF1D, NDUFB10,
CISD1, KRTCAP3, RPL11, MAGEA12, EID1, ATP5F1B, NAP1L1, UQCR10, SC5D, IARS1, MPC2, ACP3, COX5A, IMP4, PABPC3, RPS27, RPL7, ASNS, QARS, SEM1, LACTB2, GARS1, MRPL32, RPS12, SLC31A1,
ZMPSTE24, TOMM5, DAP3, UBE2N, KGD4, RPS14P3, FDFT1, MT2A, SRM, CDC23, RPL13A, ZWINT, SSB, FBL, PRELID1, GLRX5, DPM1, MIPEP, DMXL1, NUDT19, TOP2B, PSAT1, RPL4, LDHB, CYB5A,
ZDHHC16, BBS4, RAN, EIF2S3, PSMA6, NDUFA7, PRDX1, RPL36AL, PSMA4, TRMT112, ME1, H4C3, STRADB, NBPF14, ACSL1, PLGRKT, CIAO2A, RPS8, MGST1, NOP58, NDUFV2, HSPD1, EIF1AX, CDC42SE1, RTN4,
RPL12, MT-ND4, RPLP0P6, SLC22A3, CKS2, CCT8, MYCBP2, GUCY1A1, MT-CO1, HSPE1, ETFA, TUBA1B, CDK2AP2, MRPS35, SNRPF, NBPF11, KPNA2, LBR, UCHL3, SNRPB2, PSMG1, LRRC47, GHITM
